Gene set: BRD-K43389698_BMS-387032_PC3_24_h_1.11_um
Species: Homo sapiens
Database: Harmonizome dataset LINCS L1000 CMAP Signatures of Differentially Expressed Genes for Small Molecules
Set type: small molecule perturbation
Association: gene-small molecule associations by differential expression of gene following small molecule perturbation
Measurement: gene expression by L1000 assay

Increased expression (127):
DEFA4 DUSP14 YTHDF1 RNMT CALD1 HCAR3 LST1 DDIT4 CXCL13 NOLC1 FOXJ3 SNN SCG5 AMFR ARPP19 AQP1 HMOX1 EPHX1 HSPA6 GUCY1B1 EDN1 TSPAN7 CLU DNAJB4 HBB
TSC22D3 RNF11 GADD45B GSTM3 TIMM22 SELENOP BHLHE40 ATP6V1D IGFBP7 TMT1A RIOK3 CR2 RAB11FIP1 PDE2A MT1E CHERP ADAMTS1 ZNF264 IFI27 CLIC2 GTF2B CXCL10 FOLR1 KCNK1 HSPA1A
CCL8 CXCL8 PLEKHB2 PELI2 FGFR3 PER2 FMO1 CA2 FOXO1 STAB1 RRAD IDO1 SAT1 GMPR PECAM1 RARRES2 SMIM7 ATP6AP1 MICB FASTKD5 RASA4 TNFRSF10B ELF1 DNAJB1 ZSCAN18
THBS1 VWF PNMA1 RNASE1 PMAIP1 MMP10 HBEGF AKAP8 EIF1 CLEC4A GIMAP4 ZNF304 AIF1 MAFB SCGB1A1 RSL1D1 TMEM14B ZNF274 CXADR GIMAP6 H2BC8 CLEC3B CYP4B1 KLHL21 1060P11.3
LAMP1 GPX3 IFITM1 ADIRF NXN TNFAIP2 ACKR3 PIK3C2B GLS ADM CREB5 CCL21 ACTN1 UQCRH FRS2 TSPAN4 ALDH2 PPP1R15A YTHDF2 DSE PPIF H1-2 EFNB2 TICAM1 ETS1
KLF10 MAP1LC3B

Decreased expression (134):
- MB (myoglobin)
- GYG1 (glycogenin 1)
- COL5A2 (collagen type V alpha 2 chain)
- MAP3K5 (mitogen-activated protein kinase kinase kinase 5)
- IFI16 (interferon gamma inducible protein 16)
- GSTA4 (glutathione S-transferase alpha 4)
- RGS2 (regulator of G protein signaling 2)
- DBI (diazepam binding inhibitor, acyl-CoA binding protein)
- NSMCE4A (NSE4A component of SMC5/6 complex)
- SRSF7 (serine and arginine rich splicing factor 7)
- RIN2 (Ras and Rab interactor 2)
- EPB41L4B (erythrocyte membrane protein band 4.1 like 4B)
- TSEN2 (tRNA splicing endonuclease subunit 2)
- BMERB1 (bMERB domain containing 1)
- SPDL1 (spindle apparatus coiled-coil protein 1)
- TMSB15A (thymosin beta 15A)
- MEIS1 (Meis homeobox 1)
- RRM2 (ribonucleotide reductase regulatory subunit M2)
- CDK5RAP3 (CDK5 regulatory subunit associated protein 3)
- VCAN (versican)
- FAM111A (FAM111 trypsin like peptidase A)
- ADAM10 (ADAM metallopeptidase domain 10)
- MLPH (melanophilin)
- SYNM (synemin)
- DNAJC12 (DnaJ heat shock protein family (Hsp40) member C12)
- NRIP3 (nuclear receptor interacting protein 3)
- AQP3 (aquaporin 3 (Gill blood group))
- KLHDC2 (kelch domain containing 2)
- POLE2 (DNA polymerase epsilon 2, accessory subunit)
- GALE (UDP-galactose-4-epimerase)
- MUC5B (mucin 5B, oligomeric mucus/gel-forming)
- MBNL1 (muscleblind like splicing regulator 1)
- UBA1 (ubiquitin like modifier activating enzyme 1)
- KRT15 (keratin 15)
- SOX11 (SRY-box transcription factor 11)
- BAZ1A (bromodomain adjacent to zinc finger domain 1A)
- SLC26A2 (solute carrier family 26 member 2)
- RHOBTB3 (Rho related BTB domain containing 3)
- APOD (apolipoprotein D)
- ASPH (aspartate beta-hydroxylase)
- PDZRN3 (PDZ domain containing ring finger 3)
- SPDEF (SAM pointed domain containing ETS transcription factor)
- AURKB (aurora kinase B)
- MCM3 (minichromosome maintenance complex component 3)
- ECD (ecdysoneless cell cycle regulator)
- LTF (lactotransferrin)
- YKT6 (YKT6 vesicular SNARE protein)
- SMC2 (structural maintenance of chromosomes 2)
- CA12 (carbonic anhydrase 12)
- NOTCH2NLA (notch 2 N-terminal like A)
- AMIGO2 (adhesion molecule with Ig like domain 2)
- CHST2 (carbohydrate sulfotransferase 2)
- PLPP2 (phospholipid phosphatase 2)
- KIF15 (kinesin family member 15)
- CP (ceruloplasmin)
- TRPM4 (transient receptor potential cation channel subfamily M member 4)
- MANSC1 (MANSC domain containing 1)
- TOP2A (DNA topoisomerase II alpha)
- GTPBP8 (GTP binding protein 8)
- SORBS1 (sorbin and SH3 domain containing 1)
- S100A7 (S100 calcium binding protein A7)
- FZD7 (frizzled class receptor 7)
- CDC25B (cell division cycle 25B)
- ACP6 (acid phosphatase 6, lysophosphatidic)
- CEP55 (centrosomal protein 55)
- WNT5A (Wnt family member 5A)
- JADE2 (jade family PHD finger 2)
- COMMD3 (COMM domain containing 3)
- TASOR (transcription activation suppressor)
- TIA1 (TIA1 cytotoxic granule associated RNA binding protein)
- TCIM (transcriptional and immune response regulator)
- EIF5A (eukaryotic translation initiation factor 5A)
- PCSK1 (proprotein convertase subtilisin/kexin type 1)
- ASCC3 (activating signal cointegrator 1 complex subunit 3)
- PDS5A (PDS5 cohesin associated factor A)
- NMI (N-myc and STAT interactor)
- GALNT6 (polypeptide N-acetylgalactosaminyltransferase 6)
- PPP2R3C (protein phosphatase 2 regulatory subunit B''gamma)
- CENPE (centromere protein E)
- CCNA2 (cyclin A2)
- ZNF638 (zinc finger protein 638)
- DLGAP5 (DLG associated protein 5)
- STEAP3 (STEAP3 metalloreductase)
- IKBKE (inhibitor of nuclear factor kappa B kinase subunit epsilon)
- MLLT11 (MLLT11 transcription factor 7 cofactor)
- SMC4 (structural maintenance of chromosomes 4)
- CEP15 (centrosomal protein 15)
- MYBPC1 (myosin binding protein C1)
- POSTN (periostin)
- PSMD4 (proteasome 26S subunit ubiquitin receptor, non-ATPase 4)
- CEACAM5 (CEA cell adhesion molecule 5)
- FADS1 (fatty acid desaturase 1)
- SFRP1 (secreted frizzled related protein 1)
- DES (desmin)
- KCNMA1 (potassium calcium-activated channel subfamily M alpha 1)
- CD58 (CD58 molecule)
- NNMT (nicotinamide N-methyltransferase)
- ST6GAL1 (ST6 beta-galactoside alpha-2,6-sialyltransferase 1)
- ELF5 (E74 like ETS transcription factor 5)
- INTS3 (integrator complex subunit 3)
- TUBB4B (tubulin beta 4B class IVb)
- PBK (PDZ binding kinase)
- MCM7 (minichromosome maintenance complex component 7)
- GALNT7 (polypeptide N-acetylgalactosaminyltransferase 7)
- KCNN4 (potassium calcium-activated channel subfamily N member 4)
- SLC12A2 (solute carrier family 12 member 2)
- LAMP5 (lysosome associated membrane protein 5)
- KIF20A (kinesin family member 20A)
- ETV1 (ETS variant transcription factor 1)
- WDR6 (WD repeat domain 6)
- NETO2 (neuropilin and tolloid like 2)
- RAB15 (RAB15, member RAS oncogene family)
- SVIL (supervillin)
- SLN (sarcolipin)
- CYB5R2 (cytochrome b5 reductase 2)
- DLC1 (DLC1 Rho GTPase activating protein)
- TPBG (trophoblast glycoprotein)
- SCGB2A2 (secretoglobin family 2A member 2)
- VRK1 (VRK serine/threonine kinase 1)
- HMGB1 (high mobility group box 1)
- CKAP4 (cytoskeleton associated protein 4)
- MYO1B (myosin IB)
- LUM (lumican)
- TUBB6 (tubulin beta 6 class V)
- AGR2 (anterior gradient 2, protein disulphide isomerase family member)
- PSMG1 (proteasome assembly chaperone 1)
- FEZ2 (fasciculation and elongation protein zeta 2)
- SPTSSA (serine palmitoyltransferase small subunit A)
- COL3A1 (collagen type III alpha 1 chain)
- HPGD (15-hydroxyprostaglandin dehydrogenase)
- NUDT11 (nudix hydrolase 11)
- PURA (purine rich element binding protein A)
- GLRX (glutaredoxin)
- GOLGA8A (golgin A8 family member A)
